Fmr1 KO mouse GSE40630 sample 2420
Mus musculus, Enrichr library Gene Perturbations from GEO

Study: GSE40630
Set type: genes differentially expressed after knockdown, knockout, mutation or overexpression of the named gene
Resource: http://www.ncbi.nlm.nih.gov/geo/

Up-regulated or higher (319):
1700091H14Rik, 2610042L04Rik, 4930555G01Rik, 4930578G10Rik, 5031410I06Rik, A2m, Adipor2, Aldoc, Ap3d1, Apbb1, Apoe, Atp1a2, Atp5f1d, Atp6v0b, Atp6v0c, Atp6v0e2, Atp6v1a, AY036118, Banf1, Bcan, Bex2, Bex3, Brsk2, Bscl2, Bsg,
Ccl21f, Cdip1, Cdipt, Cdk2ap1, Cdkn1b, Cds2, Chmp4b, Chp1, Ckb, Cltb, Cmtm4, Cox6a1, Csnk2b, Cst3, Ctsa, Dcaf12, Ddt, Dpysl5, Ecrg4, Eef1a2, Eif3f, Eif3k, Emd, Eno1b, Eno2,
Erdr1x, Fads1, Fads2, Fam168a, Fau, Fis1, Fmod, Ftl1, Fxyd1, Rgs16, Gdf10, Gdf7, Gja1, Gm10670, Gm10825, Gm13271, Gm13275, Gm13290, Gm14632, Gm14819, Gm15455, Gm16367, Gm2042, Gm20747, Gm20806,
Gm20809, Gm20815, Gm20831, Gm20852, Gm20854, Gm20865, Gm20917, Gm3696, Gm3892, Gm3893, Gm4553, Gm5523, Gm5589, Gm5622, Gm5766, Gm6682, Gm7609, Gng13, Gng3, Gpi1, Gpm6a, Gpr37l1, Gpr85, Grina, Grn,
H13, H2ac10, H2ac18, H2ac19, H2ac23, H2ac7, H2az2, H2bc13, H2bc23, H2bc7, H3c10, H3c11, H3c13, H3c14, H3c2, H3c3, H3c6, H3f5, Hba-a1, Hbb-b1, Hbb-bt, HIST1H2AP, Hmgb1, Idh3g, Ifnz,
Insig1, Kdelr2, Kl, Krtap10-22, Krtap16-1, Krtap20-2, Krtap4-2, Krtap4-20, Krtap4-25, Krtap4-9, Krtap5-2, Krtap5-3, Krtap5-4, Krtap5-5, Krtap6-5, Lamtor4, Ldha, Luzp1, Ly6e, Map1lc3a, Mapk14, Mapk3, Mfge8, Mif, Mir680-1,
Mir680-2, Mlc1, Mm2pr, Mmd2, Msl2, mt-Co2, Mt2, Mup6, Mup7, Naxe, Ndrg2, Ndufb11, Ndufs7, Ndufv1, Ntsr2, Oaz1-ps, Or10ak11, Or10ak12, Or4a75, Or4b12, Or52a5, Or52b3, Or5b109, Or5p62, Or9r3,
Pabpc1, Paqr6, Paqr8, Park7, Pate5, Pcbp4, Pcdh20, Pcna, Pcp4, Pcsk1, Pfkm, Plppr2, Poldip3, Polr2l, Ppp2r1a, Pqbp1, Pramel48, Pramel50, Pramel55, Prmt5, Psg23, Psmb3, Psmb4, Psmb5, Psmc4,
Ptgds, Ptov1, Rack1, Rmrp, Rn4.5s, Rn7sk, Rnf227, Rny3, Rpl12, Rpl23a, Rpl28, Rpl34-ps1, Rpl37, Rpl7a, Rpl7l1, Rpl9, Rplp0, Rplp1, Rprl2, Rps15, Rps16-ps2, Rps28, Rps4x, Rps5, Scamp3,
Scamp5, Scand1, Scgb1b29, Scgb2b20, Scrt1, Sec61a1, Selenom, Sfi1, Sfxn5, Shisa6, Slc17a7, Slc22a17, Slc22a8, Slc25a18, Mup1, Slc25a39, Slc2a1, Slc38a2, Slc6a11, Slc6a9, Sly, Smim14, Snora52, Snord104, Snord115,
Snord14d, Snord14e, Snord57, Snrpb, Sod1, Sostdc1, Sox9, Sp110, Sp140l1, Sparc, Speer1m, Speer3, Speer4d, Speer8-ps1, Sprr2a2, Spry3, Srsy, Ssty1, Ssty2, Timp4, Tle5, Tmem127, Tmem229b, Tmem267, Tprg1l,
Trappc3, Tril, Trir, Ttr, Ttyh1, Tuba1a, Tuba1b, Tuba4a, Tubb4a, Tubb5, Uba52, Use1, Vmn1r-ps79, Vmn1r111, Vmn1r114, Vmn1r127, Vmn1r132, Vmn1r139, Vmn1r142, Vmn1r143, Vmn1r148, Vmn1r149, Vmn1r151, Vmn1r152, Vmn1r155,
Vmn1r157, Vmn1r158, Vmn1r165, Vmn1r179, Vmn1r2, Vmn1r204, Vmn1r34, Vmn1r93, Vmn2r30, Vmn2r34, Vmn2r43, Vmn2r59, Vmn2r99, Wdr82, Wrap73, Yif1b, Ypel3, Zfp600, Zic2

Down-regulated or lower (281):
1700025G04Rik, 5730409E04Rik, Actr2, Adam22, Adcy1, Adcy8, Adgrb2, Agtpbp1, Ahcyl1, Aldh1a1, Ankrd13c, Ap1ar, Aplp1, Aplp2, Apod, App, Arhgef33, Arl1, Arl8a, Asb13, Asic1, Atp1a3, Atp2a2, Atp5f1c, Atp5if1,
Atp6v1c1, Atp6v1d, Atxn10, B230219D22Rik, B2m, Basp1, Bend6, Bnip3l, Ca10, Ca8, Hpca, Cacybp, Calb1, Calb2, Calm2, Calm3, Camk2n1, Canx, Cap2, Cdc42bpa, Cdc50a, Cend1, Cfl1, Chmp5, Chn1,
Chn2, Ckmt1, Clasp2, Clcn4, Cldn25, Clip3, Clstn1, Clstn2, Clvs1, Cops7a, Cox6c, Cox7b, Cox7c-ps1, Cpe, Cplx1, Csdc2, Cyfip2, Dab1, Ddx1, Ddx6, Dennd5a, Dgkg, Diras2, Disp2, Dtna,
Dynll2, Dynlrb1, Eif2s3x, Elovl6, Enpp5, Fabp7, Faim2, Fam107a, Fgf1, Fmr1, Fundc1, Gabarapl2, Gabbr1, Gabbr2, Gabra1, Gabra6, Gabrb2, Gas7, Gdi1, Gjc3, Gls, Cycs, Gm2026, Gm4724, Gm6710,
Gm6981, Gnao1, Got2, Gspt1, H1f0, Hnrnpk, Hspa8, Id2, Id4, Idh3a, Idh3b, Jakmip3, Kcng4, Kcnip3, Kcnip4, Kcnk1, Kif5b, Klc1, Lgi3, Lingo1, Lrrtm3, Lsm12, Malat1, Map1a, Map1b,
Mapk10, Mdh1, Meg3, Mlf2, Mobp, Mpp3, Mt1, Mtcl3, Nap1l5, Napb, Ncald, Ndfip1, Ndn, Ndrg3, Ndrg4, Ndst3, Ndufb6, Ndufc2, Nefh, Nefl, Nefm, Neurod1, Neurod2, Nfix, Nkain1,
Cnp, Nptx1, Nrbf2, Nrep, Nrsn1, Nrxn2, Nsf, Ntf3, Ntm, Ntrk3, Numbl, Ociad1, Olfm3, Opcml, Ost4, Paics, Pcdh9, Pdcd4, Penk, Pfdn2, Pink1, Pitpna, Pak1, Pla2g7, Plcb4,
Plp1, Pnma8b, Ppm1a, Ppp1cb, Ppp1cc, Ppp1r16b, Ppp1r17, Ppp2ca, Prkar1a, Prkar1b, Prkcb, Prkcg, Prnp, Prr16, Prxl2a, Psd2, Psenen, Ptchd1, Pura, Pvalb, Rab2a, Rab5a, Rab6b, Rassf8, Rbfox3,
Rcan2, Rgs7bp, Rims1, Rims3, Cck, Rit2, Rnf14, Rnu2-10, Rny1, Rpl18a, Rpl21, Rpl3, Rs5-8s1, Rtn1, Rtn3, Scd3, Scrn1, Sdha, Selenow, Sema6d, Sema7a, Septin3, Septin8, Serinc1, Serinc3,
Slc1a3, Slc25a12, Slc25a4, Slitrk4, Snca, Sncb, Snhg11, Snora3, Snrpn, Sod2, Sparcl1, Sphkap, Spock2, Srrm2, Stmn1, Stmn2, Stx1b, Sumo1, Sumo2, Sv2b, Syngr1, Synpr, Syp, Syt2, Tceal1,
Tceal3, Tceal5, Tgoln2, Thy1, Tma7, Tmem181c-ps, Tmem184c, Tmem47, Tmsb4x, Tmx2, Tspan3, Tspan7, Ttc3, Uba1, Ube2k, Unc80, Uqcc2, Uqcrb, Vamp1, Vapa, Vat1l, Vsnl1, Wdr70, Wdr83os, Ywhab,
Ywhae, Ywhah, Zfand2a, Zfp1003, Zic1, Zwint
